# Clobetasol Propionate-17 mg/kg in Corn Oil-Rat-Bone marrow-5d

Organism: Rattus norvegicus
Source: Enrichr library DrugMatrix
Set type: genes differentially expressed in rat or human cells and tissues after a compound
Resource: https://ntp.niehs.nih.gov/drugmatrix/

Up-regulated or higher (335):
A2m, Abtb1, Acaa2, Acp6, Acsl4, Acyp1, Adam15, Adamts1, Adora1, Adora3, Ahcy, Alas2, Alox5ap, Amfr, Anpep, Anxa1, Arap1, Arfgef1, Arhgef3, Arl6ip5, Arrb2, Arrdc1, Atosb, Atp5f1c, Atp6ap2,
Atp6v0b, Baat, Babam2, Bach1, Banf1, Baz1a, Bcas2, Bcr, Bnip3l, Bpgm, Brk1, C1qa, C1qb, C1qc, C2, C3, Ca3, Canx, Capg, Card19, Cavin3, Cblb, Ccdc126, Ccl6, Ccr1,
Cd14, Cdc25b, Cdc50a, Cdh1, Cdipt, Cdr2, Ceacam1, Cebpd, Chst10, Chst12, Clta, Cma1, Cnn2, Col2a1, Col4a1, Copb2, Coxfa4l3, Cpt1a, Csde1, Cstb, Ctla2a, Ctsf, Ctss, Cxcl12, Dapk1,
Dennd4b, Dgat2, Dhrs1, Diaph1, Dlc1, Dnajc3, Dnase1l3, Dohh, Dpp7, Dusp3, Dync1li2, Ece1, Eef1b2, Ehd1, Ehd2, Eif5, Emc6, Entpd2, Etfb, Ethe1, Ets2, Fabp4, Fam120a, Fam89b, Fbxl5,
Fbxo9, Fbxw5, Fcgrt, Fcna, Fcnb, Fen1, Fkbp5, Flt3, Fmnl1, Fmo1, Foxa3, Fuca1, Furin, G0s2, Gadd45a, Gbe1, Gda, Ggh, Git2, Glod5, Glul, Gmfg, Gnb1, Gpihbp1, Gpsm3,
Gpx3, Grn, Gss, Gsta3, Gusb, Gyg1, Hck, Hemgn, HIAT1, HIST1H4B, Hmga2, Hmox1, Hopx, Hp, Hspa5, Id1, Id2, Id3, Ier2, Ifngr1, Ifrd1, Igfbp3, Il1b, Inhbe, Ip6k1,
Irf1, Irf7, Isca1, Itm2c, Jak3, Jam2, Jun, Khk, Klf6, Pnp, Lamp1, Laptm5, Lcn2, Ldha, Lgals3, LOC120101643, Lrp1, Lrrfip1, Ltv1, Lyve1, Lyz2, Macir, Mag, Med10, Med25,
Mgat3, Mgst1, Mkrn1, Mmp14, Mmp2, Mmp9, Mpp1, Mrfap1, Mrpl45, Msrb1, Mtmr10, Ndufaf8, Nfe2, Nfe2l2, Nkg7, Nlgn2, Nme2, Nnat, Notch1, Notch2, Npy, Nup210, Oas1k, Ogfrl1, Orai1,
Orm1, Os9, Papss1, Pcsk7, Pecr, Per1, Pgam1, Pgap6, Pgk1, Pglyrp1, Phb2, Pip4k2a, Plac8, Plbd1, Plcd1, Pnpla2, Polr1h, Polr2i, Pon1, Popdc2, Ppp1r18, Prelid1, Prex1, Prf1, Prmt2ip,
Prph, Prr13, Psenen, Psmb4, Psmd2, Psmd4, Psme2, Ptpn18, Ptpn6, Rab11a, Rab24, Rab27a, Rbm8a, Rbms2, Rec114, Rgr, Rgs2, Rhoc, Rhog, Ripk3, Rnaset2, Rnf10, Rnf130, Rnpep, Rpia,
Rpl35a, Rsad2, RT1-DMb, S100a9, Sdcbp, Sdf2l1, Selenbp1, Septin1, Septin9, Serp1, Sert1, Sft2d2, Sh3bgrl3, Sik1, Skap2, Slc16a3, Slc30a7, Slc35c1, Slc38a2, Slc39a8, Slc40a1, Slc7a7, Slpi, Smad5, Smap2,
Smco4, Smpdl3a, Snx3, Sod2, Xdh, Sort1, Sptbn1, Sptlc1, Sqor, Srgn, Srsf11, Srsf5, Ssr2, Stat3, Stk10, Stmp1, Sypl1, Tacc3, Tacr1, Taldo1, Tbc1d2b, Tmcc2, Tmem134, Tmem176a, Tmem50a,
Tmem86a, Tmem97, Tmod3, Tor1aip1, Tprg1l, Tpt1, Trim72, Tsc22d1, Tsen34, Ttn, Txn1, Txnip, Tyrobp, Ube2g2, Ubl3, Upp1, Uqcrh, Vcam1, Vdac2, Vegfa, Vim, Vmp1, Vps51, Vsir, Wdr1,
Wdr13, Wdr83os, Ybx1, Ybx3, Ypel3, Ythdf1, Zfp36, Zfp36l1, Zfp598, Zfp638

Down-regulated or lower (265):
Hnrnpk, Ap2m1, Lsm14a, Jchain, Adprs, Snw1, Tarbp2, Ola1, Actl6a, Tcp1, Ppp1cc, Calm2, Dazap1, Tnc, Nedd4, Rbm3, Tubb4b, Lgals3bp, Col1a1, Dnajc9, Pcbp1, Minpp1, Mki67, Sfpq, Farsb,
Ddx54, Pabir1, Sub1, Dynll1, Rpl23, Cdc45, Snrpb, Tpm2, Rrm1, Als2cl, Acp5, Tubb5, Septin5, Sephs1, Fcmr, H1f0, RBMXRT, Rps17, Rps10, Rps19, Sltm, Eif4a1, Serf2, Hspa8, Cd36,
Trir, Flna, Stk38, Arid1b, Gatad1, Cggbp1, Mybl2, Nudt21, Slu7, RGD1561181, Copa, Kifc1, RT1-Da, Ap1s2, Lbr, Tbca, Rps11, P4hb, Xpo7, Tln1, Blk, Acta2, Rpl29, Sae1, Rbm39,
Pcna, Kel, Hmgb2, Hnrnpa1, Hectd1, Uba2, Idh3g, Ubqln1, Baz1b, Myh9, Mthfd2, Ints13, Nnt, Tpm4, Ptcd3, Casp2, Rpl6, Mat2b, Dlgap5, Nid2, Ppp2r5c, Lig1, Sod1, Sit1, Hmces,
B3GNT1, C1h11orf58, Msl2, LOC685548, Arhgap11a, Kansl2, Dennd5a, Pum2, Cmtm7, Atp5pb, Rpl10a, Nedd4l, Ppp2r1b, Tuba1b, Spc24, Cfl1, Cdk1, Cops4, Usp33, Hmgn3, Sec22b, Ncaph2, Glcci1, Syk, Gsta2,
Ncapd2, Pts, Fmnl3, Ypel4, LOC366772, Serbp1, Prdx2, Chtopl1, Alad, Trim28, Gstp1, Prkar2a, Ccna2, Hprt1, H2ax, Cnp, Atp1b3, Snrpel1, Comt, Cnot10, Arf5, Stradb, Slc16a1, Cmpk1, Rnps1,
Tardbp, Csrp1, Wbp2, Npm1, Trappc1, Hmgb1, Dpp4, Rfc1, Prc1, Pacc1, Haus4, Phf2, Raly, Rack1, Rps8, Incenp, Lmo4, Cpeb4, Akt2, Cdip1, Igfbp5, Supt16h, Rfc3, Rb1, Stmn1,
Rpl39, Fgl2, Bzw1, Hnrnpm, Ptpa, Kcnn4, Pkib, Nudt16l1, Cyb5a, Hk1, Vdac3, Dut, Il2rg, Cltc, Ebf1, Hnrnpf, Chek1, Prg2, Atp5mc3, Resf1, Lig4, Ndufb10, Atad2, Btg2, Pnrc2,
Usp5, Cxxc5, Cdca8, Uhrf2, Nap1l4, Map3k12, Hipk1, Rpl12, Rpl10, Usp7, Tmpo, Mrpl18, Dock8, Rbm10, Cd74, Ckap5, Spcs3, Mxd3, Fermt3, Calm3, Ube2b, Trappc2, Dhrs11, Polr2g, Dot1l,
Hmgn1, Cdv3l1, Fth1, Psme4, Trak2, Ttyh3, Tfrc, Atp5mc2, Fam174a, Sparc, Carhsp1, Mcm4, Btf3, Nxt1, Chd3, C1qbp, Top1, Gars1, Ptp4a3, H2az2, Tlnrd1, Fech, Thada, Gle1, Cd37,
Cdkn2c, Kif15, Rps6, Rpsa, Fundc1, Arl5c, Anp32e, Emb, Gypc, Cyb561a3, St3gal6, Abcb10, Urod, Rbis, Akap12
